Organism: Homo sapiens
Source: Enrichr library LINCS L1000 Chem Pert
Set type: genes differentially expressed after treatment with a drug or compound
Resource: https://clue.io/

Up-regulated or higher (118):
ADCY9, AGPAT5, AHCYL2, AKAP13, ALMS1, AMACR, ANXA2P2, APOBEC3A, ARHGAP19, ATP6V0A1, BBIP1, BCL6, C2CD2L, CD40, CDH6, CDKL3, CHUK, CIB2, COX5A, COX7B, COX7C, CPSF7, CROCCP3, CYP1A2, DCAF11,
DDX28, DGUOK, DICER1, DMWD, DOCK6, DTX2, DYNC1LI2, ECE1, EHBP1, EID1, ESR1, ESS2, FLT1, GART, GGCX, GJB3, HSPA1L, HSPG2, ID4, IER3IP1, IFNW1, IGF2R, IGFALS, IL16, IL17RC,
IL27RA, IL6ST, INVS, ITCH, ITGA4, ITGA8, ITIH4, JUN, KAZN, KCNA3, KDM5B, KIF22, KIF5B, KLK13, L1CAM, LHCGR, LILRA6, LPCAT4, MAPRE3, MLN, MSX1, MTCL1, NASP, NCAM1, NKAPD1,
NOS2, NOTCH2, NPAS1, NPY, NR3C1, NR4A2, NR4A3, NSUN6, OGT, OLFML2B, OPRPN, OR10J1, PHC1, PIP4K2A, PKLR, PLXNB2, PPFIBP2, PPIA, PPP2R5D, PRAMEF11, PROM1, PRR16, PTMA, PTPN22, REEP4,
RGS9, RIPOR1, RPA1, RREB1, SEC63, TBC1D1, TCF3, TG, TGM2, TM4SF1, TMEM156, WASHC3, WFDC8, XIST, YRDC, ZBTB24, ZNF493, ZWILCH

Down-regulated or lower (242):
AASS ABCA5 ABCA6 ABCC2 ABCD2 ABCF1 ABLIM1 ABRAXAS2 ACAA1 ACP1 ADAM22 ADAM23 ADH5 AGPAT4 AGRP AHR AICDA AIDA AKAP13 AKR1A1 ALX3 AMACR AMDHD2 ANGPTL2 ANKRD10
ANO2 ANXA5 AOC1 AOC4P APEH APOM AQP1 AQP4 ARHGAP25 ARHGAP28 ARHGAP35 ARID5B ARIH2 ARL4D ARPC2 ARSL ASMT ASMTL-AS1 ATG9A ATP11A ATP2A3 ATP6V1C1 ATP8A1 ATPAF2 ATRX
ATXN7L1 AURKA BABAM2 BAP1 BCLAF1 BCR BHLHE40 BLOC1S1 BMP15 BMS1 BNIP3L BSPRY BTG3 CA4 CAB39 CACNB1 CALCA CALM1 CARMIL1 CASKIN2 CASP10 CASP3 CASP6 CBFB CCDC33
CCDC40 CCHCR1 CCL5 CCN2 CCND3 CCNL1 CCNT2 CCR2 CCR9 CD163 CD4 CD55 CD6 CD63 CD7 CD84 CDC40 CDC42BPA CDH15 CDV3 CEACAM1 CENPC CENPI CEP85 CHI3L1
CHTOP CIB2 COL9A2 COPS7A CPEB3 CREB3L1 CREBZF CSTF1 CTF1 CTRL CYLD CYP27B1 DAG1 DAP DCAF8 DCP1A DCTD DDR1 DDX31 DDX3X DEPDC1 DEPDC5 DERA DIAPH1 DICER1
DMAC2L DNAJA3 DNAJC2 DNAL4 DOC2B DPYSL3 DR1 DSG2 DYRK1B EDNRB EED EGFR ELAC1 ELOVL5 EML3 ERVMER34-1 ESR1 EVL FAM149B1 FBXO38 FCER1G FCHSD2 FDFT1 FGFR1 FLAD1
FLNB FOXA2 FOXC2 FOXG1 FTCD FUBP3 FUT3 FUT7 FXYD5 FZD8 GABRA4 GALNS GAPDH GBX2 GJB1 GNAL GNPDA1 GOLGA2 GPR135 GUCA1A GYS1 GZMH HAND2 HCG4 HCG4B
HDAC6 HDC HDGFL3 HEG1 HEMK1 HFE HLA-C HLA-E HS3ST1 HSPH1 ICAM1 IGHM IPO13 ISOC1 JADE2 JMJD6 JPT2 KAT6A KHDC4 KIF14 KLHL21 LINC00588 LIPA MAP2K5 MELK
MTERF3 MVB12B MYRF NMT1 NNT NOSIP NUS1P3 OSGIN1 P4HTM PNMA2 PPAT PPP1R17 PSMA7 PSMD2 PSPH PTK2B PUDP RAC2 RALA RECK RHOV SESN1 SFN SGCB SH3BP5
SKIC2 SLC25A14 SLC35A1 SORBS3 STAT3 STAT5B TASOR2 TCERG1 TMCO1 TMEM97 TWF2 WASHC5 XPO7 ZNF586 ZNF783 ZNHIT2 ZNHIT6

Gene list: CPC015 A375 6H-daunorubicin hydrochloride-10.0
